Organism: Rattus norvegicus
Source: Enrichr library DrugMatrix
Set type: genes differentially expressed in rat or human cells and tissues after a compound
Resource: https://ntp.niehs.nih.gov/drugmatrix/

Up-regulated or higher (333):
Tfg, Tst, Acsm2, Tmcc2, Glyr1, Snx3, Rida, Cyp4a8, Cnpy3, Acadvl, Dusp2, Calb1, Dohh, Ibsp, Eif3a, Atp5mc1, Spp1, Rin2, Fam120a, Cct2, Capn15, Slc7a9, Fbp1, Lypla1, Vps51,
Ca2, Ran, Slc25a10, Tnfrsf12a, Amfr, Rpl6, Usp40, Scn4a, Kcnt1, Aqp7, Hmga2, Prodh2, Cpt1a, Slc6a8, RT1-DMb, Hmgb1, Cyp1b1, Brd2, Atp5f1a, Grpel1, Gnpnat1, Sap130, Nubp1, Txndc15, Tmem248,
Slc3a1, Atp6v0b, Trappc6a, Perp, Src, Tmbim6, P2rx2, Tpt1, Tsc22d4, Ctdsp1, Crat, Slc2a5, Defb1, Rab11b, Prdx2, Mgat3, Tyrobp, Per1, Tmem252, Kcna2, Cbr4, Slc25a25, Grhpr, Npm1, Slc13a2,
Isg20l1, Kmt2b, Mrpl32, Arhgef12, Cope, Abtb2, G0s2, Glrx3, Mrpl9, Atp5f1d, Wbp2, Sar1b, Gstm1, Gsta3, G6pc1, Prph, Nlgn2, Acaa2, Adora3, LOC690109, Faap24, Pth2r, Camk2n1, Ndufs7, Selenop, Depp1,
Ciao2a, Mccc1, Immt, Iah1, Rpl23, Klf9, Chst10, Aldh16a1, Add3, Akap4, Wbp1l, Pck1, Tspan8, Cdc50a, Pfdn1, Araf, Cstb, Glyatl2, Nptxr, Psmb4, Anp32a, Galnt11, Hspa8, Eef2, Aadat,
Lamtor2, Slc9a3, Mrps23, Ybx1, Ephx2, Mrps7, Lamp1, Slc22a12, Cotl1, Rpl13a, Ipmk, Txn1, C18h18orf32, Pgrmc1, Ctsh, Rps20, Acadl, Aldh6a1, Acsl4, Rpl29, Tmem14c, Xylb, Rai14, Igsf11, Napa,
Pcsk7, Rhog, Sult1e1, Sertad1, P4hb, Retsat, Hexa, Tmem150a, Nat8f3, Myh9, Arf5, Ak2, Suclg1, Psmd6, Ppfia4, Tff3, Gprc5c, Slc4a4, Amacr, Son, Glul, Anxa5, Cox7b, Tmlhe, Smagp,
Apoo, Fth1, Dpp7, Prss8, Cdhr5, Slc37a4, Lsm14a, Egf, Hrg, Popdc2, Kdelr1, Tacr1, Isoc2b, Ephx1, Papss1, Tmem183a, Hspa5, Pxmp4, Tmem205, Idh3g, Vmp1, Crem, Med1, Rbis, Alb,
Rps17, Sert1, Gclm, Trir, Sult1c2a, Hspe1, Apoc1, Ndufb7, Vps29, Tsc22d1, Cubn, Rtl8a, Mmp2, Lyz2, Cpeb4, Etfb, Coa5, Cd74, Ppp4r3a, Msrb1, Rraga, Slc3a2, Tns1, Inhbe, Pkib,
Usp2, Sccpdh, Rac1, RT1-Da, Csrp1, Txndc12, Bet1l, Bcap31, Ncbp1, Selenof, Rps10, Psmb7, Timm10, Asxl1, Gc, Fzd5, Slc27a2, Gclc, Taldo1, Pabir1, Rpl39, Atp6v0e2, Hadhb, Fahd2a, Espn,
Hnmt, Sec22a, Manf, Stard10, Col14a1, Akr1a1, Ces1e, Pcmtd2, Tmem208, Odc1, Bola3, Scoc, Mpp1, Nr2f2, Mcrip2, Cox5a, Slc6a18, Farsb, Zfp354a, Pbld1, Higd2a, Dio1, Pnpla2, Fam20c, Sdf2l1,
Ndufb8, Map2k5, Cth, Cmbl, Ccni, Echs1, Mgll, Serpina3c, Hoga1, Herpud1, Commd6, C5h1orf210, Ypel3, Cltrn, Banf1, Fbl, Rarres2, Cd63, Nherf1, Gpm6a, Baat, Smad5, Thnsl2, Psma6, Tuba1b,
Mag, Pklr, Taf13, Nap1l1, Rpsa, Cryz, Abcb10, Psma4, LOC103690178, Tars1, Tbca, Nudt4, Glod5, Psmd12, Mgat4b, Dcxr, Hspb6, Zfp746, Pkd2, Dpys, Acta2, Khk, Bach1, Slc25a20, Oxnad1,
Atp5mc3, Pdcd6, Pecr, Eif2b4, Ethe1, Atp6v1h, Rnf19a

Down-regulated or lower (267):
Acadm, Acat1, Acp2, Acsl3, Actr10, Acyp1, Adss2, Auh, Agrn, Agxt2, Ahcy, Aif1, Akr1b1, Akr7a3, Alad, Ankmy2, Ankrd13c, Anpep, Anxa1, Ap2m1, Apoe, Arf4, Atp1b1, Atp5f1c, Atp5mc2,
Atp5mf, Atp5pb, Atp5po, Atp6ap2, Atp6v1a, Atp6v1f, Atrnl1, Bckdhb, Bkgd, Bpnt1, Bri3, Brk1, Btbd1, Btf3, Bzw1, C19h1orf198, C1qbp, Calm2, Casr, Ccl2, Ccz1, Cdc42, Cdh1, Cdipt, Cela1,
Cept1, Cfap20, Chd1l, Chpt1, Churc1, Cib1, Cisd1, Ckap5, Clp1, Clpx, Cltc, Cnn3, Cops9, Cr1l, Crtap, Ctsl, Cul3, Cxxc5, Cyp2e1, Dalrd3, Dao, Dcn, Ddc, Dennd5a, Dis3l,
Dnajc15, Dpp4, Dram2, Dstn, Dus1l, Dusp7, Dync1i2, Dynll1, Ehd1, Eif3g, Eif3h, Eif5, Emc10, Enpep, Ermp1, Esd, Fam98a, Fbh1, Fbln5, Fcgrt, Fmo1, Fxyd2, G3bp2, Gatm, Ggh,
Gpx3, Gsta2, Gstp1, Hao2, Hmgb2, Hnrnpa1, Hnrnpm, Hprt1, Hsbp1, Igfbp5, Inmt, Itm2c, Ivns1abp, Jade1, Jkamp, Kank1, Klc1, Pnp, Ldha, Lmbrd1, LOC302085, LOC494529, Lrp2, Lyar, Lypla2,
Lyplal1, Macroh2a1, Manba, Map4k3, Marchf6, Mat2b, Mdh1, Mfn2, Mif, Mpc1, Mrfap1, Mrpl15, Mrpl17, Mrps16, Mrps24, Mrps33, Mtarc2, Nap1l4, Ndfip1, Ndufa3, Ndufa5, Ndufb11, Ndufv2, Nedd8, Nek7,
Nit1, Nme2, Nnt, Nomo1, Npc2, Nr1h4, Nrep, Osbpl9, Osgin1, Ostf1, Pah, Pcca, Pccb, Pdia3, Pgam1, Pgk1, Plin3, Plpbp, Pmpca, Polr2c, Polr2g, Pon2, Ppfibp1, Ppp2cb, Prdx1,
Psat1, Psma5, Psmb3, Psmc1, Psmc2, Psmg1, Ptcd3, Pts, Pttg1ip, Pyroxd2, Rab17, Rab29, Rack1, Ranbp9, Rbbp7, Rbp1, Ren, RGD1561181, RGD1564906, RGD1565157, Rheb, Rpl10, Rpl10a, Rpl12, Rpp14,
Rps15, Rps3a, Rps6, Rps8, S100a13, S100a4, Sdcbp, Sdhb, Sdhd, Sec11a, Selenoh, Septin2, Septin4, Serp1, Sf3b2, Shfl, Slc22a2, Slc25a30, Slc25a4, Slc38a2, Slc7a12, Slc9a6, Smim7, Snrnp27, Snw1,
Snx5, Sod1, Sostdc1, Sparc, Spon1, Spp2, Sptlc1, Ssr2, Sumo3, Swi5, Tbc1d10a, Tceal9, Tcp1, Tgm2, Thap4, Tm9sf2, Tmed9, Tmem11, Tmem167b, Tmem256, Tmt1a, Tnc, Tor1b, Tpm2, Tprg1l,
Trappc13, Trappc2, Trappc2l, Tsen34, Tspan3, Uba2, UGT1A6, Uqcrh, Urod, Use1, Vdac2, Vdac3, Vps25, Washc3, Wdr13, Wls, Zfp36l1

Gene set: Rofecoxib-3 mg/kg in Corn Oil-Rat-Kidney-0.25d
